Organism: Mus musculus (genes given as human orthologs)
Source: Harmonizome dataset RummaGEO Gene Perturbation Signatures
Set type: gene perturbation
Association: gene-gene perturbation associations by differential expression of genes across RNA-seq samples from NCBI GEO
Measurement: gene expression by RNA-seq

Increased expression (13):
ARID3B, ATP6V1H, CRNKL1, DBI, DPYS, IGSF21, JMJD6, NKAPD1, RPE, SRSF4, STK25, TNRC18, ZPLD1

Decreased expression (29):
DMXL1, CCDC186, CA10, GGCT, REM2, TPH1, MMP25, USP9X, CD300C, TP53, ABCD2, ATM, PMEL, CHRDL2, TMED1, TMEM25, HNF1B, NFATC4, ADGRE5, PSME1, SPHKAP, A3GALT2, UBLCP1, GALNT13, MAP3K3,
GRIN1, PRSS23, PRCD, HDX

Gene set: GSE149264,GSE149267_9_v_5_trp53_mouse
wt early 2 cell rep embryo tag mouse vs trp53 mz ko early 2 cell rep embryo tag mouse (RummaGEO, )
Study: GSE149264, GSE149267
Link: https://rummageo.com/term-search?q=GSE149264,GSE149267
